Gene set: CPC006 HA1E 6H-cay10618-10.0
Species: Homo sapiens
Database: Enrichr library LINCS L1000 Chem Pert
Set type: genes differentially expressed after treatment with a drug or compound
Resource: https://clue.io/

Up-regulated or higher (24):
- EDA (ectodysplasin A)
- CENPS (centromere protein S)
- BUB1 (BUB1 mitotic checkpoint serine/threonine kinase)
- RHOV (ras homolog family member V)
- CEP76 (centrosomal protein 76)
- ASRGL1 (asparaginase and isoaspartyl peptidase 1)
- KCND3 (potassium voltage-gated channel subfamily D member 3)
- TFDP1 (transcription factor Dp-1)
- CDH10 (cadherin 10)
- PSEN1 (presenilin 1)
- DDX60 (DExD/H-box helicase 60)
- KIAA0753 (KIAA0753)
- GRN (granulin precursor)
- TLCD3A (TLC domain containing 3A)
- ADH5 (alcohol dehydrogenase 5 (class III), chi polypeptide)
- AK2 (adenylate kinase 2)
- C2CD5 (C2 calcium dependent domain containing 5)
- PODNL1 (podocan like 1)
- RBM15B (RNA binding motif protein 15B)
- ACSF2 (acyl-CoA synthetase family member 2)
- ABCA4 (ATP binding cassette subfamily A member 4)
- PAX4 (paired box 4)
- CEP72 (centrosomal protein 72)
- IER3IP1 (immediate early response 3 interacting protein 1)

Down-regulated or lower (17):
- CDC45 (cell division cycle 45)
- CPOX (coproporphyrinogen oxidase)
- DECR2 (2,4-dienoyl-CoA reductase 2)
- EI24 (EI24 autophagy associated transmembrane protein)
- ELAC2 (elaC ribonuclease Z 2)
- GPR88 (G protein-coupled receptor 88)
- ITSN2 (intersectin 2)
- KIF18B (kinesin family member 18B)
- MEAK7 (MTOR associated protein MEAK7)
- MPP3 (MAGUK p55 scaffold protein 3)
- MPZL1 (myelin protein zero like 1)
- P4HA2 (prolyl 4-hydroxylase subunit alpha 2)
- PPWD1 (peptidylprolyl isomerase domain and WD repeat containing 1)
- RAB11B (RAB11B, member RAS oncogene family)
- TAFAZZIN (tafazzin, phospholipid-lysophospholipid transacylase)
- TBC1D9B (TBC1 domain family member 9B)
- TMEM131L (transmembrane 131 like)
